Silenced gene: TTLL11
Species: Homo sapiens
Database: CM4AI KOLF21J CRISPRi Gene Perturbation Atlas, Harmonizome

Up-regulated genes (199):
CCDC198, IRX5, PMM2, MSANTD1, DMBX1, SYNE3, ASAH2, CNGB1, ASXL3, ADGB, CCL27, FCN3, VSTM1, FOXE3, GOLGA6B, BRMS1L, PLG, PPP1R18, MAG, ACSL5, C1orf185, PLCD4, TAL2, RRAD, HAX1,
SERTM1, IQCF1, NTRK1, LRRC43, MMP3, IP6K3, CSF1R, EPO, FNDC10, SPX, NR1I3, IL27, PRICKLE4, DCAF17, CIMIP4, MASP1, ZG16B, FABP12, GIP, GREM1, GPR75, FSD1L, NPAP1, ABCG5, COBL,
HDAC1, LRRC46, SLC38A6, HBG1, SLC30A4, KLHDC7B, PCDHGA11, DLL4, ITIH6, LRRC72, ST14, ACY3, PCDHB11, OIT3, SPMAP2, PCDHA8, LCN2, CST1, SPMAP1, OR8A1, CTSF, NYAP2, ZNF532, MITF, RBP4,
CFAP47, CDHR5, TMEM39A, MICALL2, CCDC78, ERLN, FRMPD2, STK33, LAMB4, MEIKIN, C20orf144, PRXL2A, STING1, TGM6, OTOR, PCDHGB4, UBE2S, TPSD1, HLA-DQA1, NMUR2, OR2AT4, CGB2, RBM24, MEOX1, RHOXF2,
RGPD4, ELAPOR2, GPR37L1, CHIT1, CD274, ABHD1, NUGGC, NDRG1, SHCBP1L, ST8SIA4, GC, FBXO47, SP100, C19orf67, ANXA2R, NRROS, MSMB, CEP295NL, SHPK, DMRT1, PPEF2, GPR151, GFAP, PSORS1C1, ANKRD2,
DNAI3, TNFSF9, UGT1A8, FAM20C, OR6C4, KASH5, COX6A2, CD177, TYSND1, MLXIPL, FGF10, TESPA1, NEU4, EOLA1, IGIP, ITGAM, KCNK9, ERICH3, DUSP29, KIF4B, SV2B, PRELID1, HBG2, SLC9A2, ZNF593OS,
CTC1, DND1, ARL5C, PRR20G, KCNE2, NDUFB11, COX8C, ACTL8, TRADD, TCERG1L, GJA4, CYP4Z1, CATSPERH, TGM4, C8orf48, CYP2W1, GOLGA6L10, LGALS14, UBA7, APOLTP, STYXL2, CCL5, OR2B6, RCVRN, SERPINB7,
LGALS12, SPATA22, TNFRSF13B, HRG, MUC15, RIBC1, AFTPH, PRR22, KLF18, SPDYC, C2orf92, SLC46A2, WDR47, SLITRK6, TGM1, MLN, KCNH4, SLCO1C1, OR2AJ1, WNT4, PRSS36, KLHL6, GDF7, TBC1D28
